Organism: Homo sapiens
Source: Harmonizome dataset LINCS L1000 CMAP Signatures of Differentially Expressed Genes for Small Molecules
Set type: small molecule perturbation
Association: gene-small molecule associations by differential expression of gene following small molecule perturbation
Measurement: gene expression by L1000 assay

Increased expression (12):
- CLU (clusterin)
- BLVRA (biliverdin reductase A)
- MLLT11 (MLLT11 transcription factor 7 cofactor)
- IGKC (immunoglobulin kappa constant)
- SLC1A1 (solute carrier family 1 member 1)
- STXBP1 (syntaxin binding protein 1)
- GLRX (glutaredoxin)
- POU4F1 (POU class 4 homeobox 1)
- RAB29 (RAB29, member RAS oncogene family)
- TSPAN8 (tetraspanin 8)
- BAD (BCL2 associated agonist of cell death)
- 1060P11.3

Decreased expression (9):
ADM, EIF4A1, FASN, FOSL1, GSE1, H2AX, JUND, SERPINF1, TNPO1

Gene list: BRD-U88878891_-666_HT29_6.0_h_10.0_um
